CPC014 VCAP 6H-s1118-10.0
Homo sapiens, Enrichr library LINCS L1000 Chem Pert

Set type: genes differentially expressed after treatment with a drug or compound
Resource: https://clue.io/

Up-regulated or higher (21):
- ACTB (actin beta)
- ADH5 (alcohol dehydrogenase 5 (class III), chi polypeptide)
- APOE (apolipoprotein E)
- ASRGL1 (asparaginase and isoaspartyl peptidase 1)
- AURKA (aurora kinase A)
- C2CD5 (C2 calcium dependent domain containing 5)
- CBLL1 (Cbl proto-oncogene like 1)
- CD6 (CD6 molecule)
- EIF1AX (eukaryotic translation initiation factor 1A X-linked)
- FERMT2 (FERM domain containing kindlin 2)
- HFE (homeostatic iron regulator)
- LRRC15 (leucine rich repeat containing 15)
- MNAT1 (MNAT1 component of CDK activating kinase)
- POLG2 (DNA polymerase gamma 2, accessory subunit)
- PPAT (phosphoribosyl pyrophosphate amidotransferase)
- PYY (peptide YY)
- SKIC2 (SKI2 subunit of superkiller complex)
- SYK (spleen associated tyrosine kinase)
- TMEM97 (transmembrane protein 97)
- XBP1 (X-box binding protein 1)
- ZNF586 (zinc finger protein 586)

Down-regulated or lower (4):
IFNA14 QKI RFX5 HAVCR1
